Organism: Mus musculus (genes given as human orthologs)
Source: Harmonizome dataset RummaGEO Drug Perturbation Signatures
Set type: drug perturbation
Association: gene-drug perturbation associations by differential expression of gene following drug perturbation
Measurement: gene expression by RNA-seq

Increased expression (485):
CTNNA1, ITGAL, SOHLH2, CUX2, SNX31, MUC19, PDZK1, CNMD, MAJIN, C20orf204, SLC8A3, ATP1B4, FOXD4, SIN3B, PLSCR5, CCT6B, MMRN2, RAPSN, ACVR1C, CHRNA3, GAB3, C19orf85, MSANTD1, GPR45, TIGD3,
THEMIS, GAST, CACNG5, KCNJ9, DES, SAXO5, SCUBE2, ARRDC5, CASKIN1, MYLK3, CD101, CCDC13, MMP21, EVPL, BTLA, ATP2B2, LDLRAD1, PRICKLE2, PKD1L3, STPG4, LRG1, ERICH6B, MPP4, ANKRD2, MYH11,
TLL2, PPP1R1C, NWD1, OPN5, CDKL1, TSSK3, ABRA, SYNPO2L, AJM1, ZDBF2, PACSIN1, CCDC154, ABCG4, SPMIP10, TAS1R3, TGM7, ATXN1, LRRIQ4, ODAD2, SAXO4, MUC13, RTL9, AOC3, TMPRSS5, G6PC2,
KLHDC7B, OSCAR, TAGLN3, AVPR1B, CIROP, OR5AU1, CDK5R1, GPRC5D, CSPG5, ST8SIA5, EPHA10, TEX11, AMPD1, PRDM14, TFCP2L1, TECTA, YBX1, ADORA2B, FERMT3, IL17F, TGM6, DPYSL4, GRK1, FPR2, CD300LG,
RASGEF1C, CBY3, C6orf163, ADAM30, FAM184B, LIPT2-AS1, TICAM2, RXFP4, TTLL3, CUL9, A3GALT2, F2RL3, TMEM121B, LRRC73, TAC4, FASLG, CCDC200, PGC, ZBTB34, TRANK1, TGM5, TMPRSS7, MOS, HSD17B6, HHATL,
ITIH1, GPR26, KCNK13, TREX2, RLBP1, TNFSF13B, TEX51, CORIN, PLXNC1, LGALS12, WFIKKN2, PHKG1, SHISA8, TEX46, HHIPL2, MZB1, SLC5A11, ITIH4, DEMA1, AQP7, FHL5, HLA-DMA, ART5, GLYATL3, CSRP3,
TMC4, RNF223, WDR49, CREB3L4, L3MBTL1, APLNR, TAFA4, BARHL1, DLX3, ACTL9, QRICH2, CTRL, DCST2, EPHX3, ADRA2A, CELF3, APOLD1, AXIN2, KNCN, SLC4A9, ZC3H12D, SNORC, DRD3, MEP1B, SMCO2,
GIP, KDM4D, ADGRF4, PHF24, TNFRSF13C, TTN, SVOPL, GPR160, KCNK9, PABPC1L, HAS1, KCNS1, RAF1, TSHR, SLC15A2, DAAM2, SPATC1L, FBXO43, GHSR, MYO1A, OAZ3, ZNF750, GFRA3, ANKRD7, L1CAM,
LOC107985101, FSCN2, CATSPERT, CPLX1, VTN, EAF2, GPAT2, RHOF, KCNK16, PTGER1, NECAB3, HTR5A, TMEM145, EDAR, LDHC, ASB9, GRAMD1C, PLA2G12B, JHY, TKTL1, CCNB3, FAM186A, TRIM72, GP9, ISM2,
CA14, NEK11, ARID3C, B3GNT6, NOXRED1, MYO1G, AMN, CCDC81, TAS1R2, TRAT1, TBXT, SLC10A5, ARHGAP26, EMILIN3, P2RX1, ST6GALNAC5, MFSD2B, ANKRD34C, KLHDC9, PPP1R42, PECAM1, FMR1NB, APOA1, MYH15, MROH6,
TEKT2, KCND3, CLDN9, CABP7, RSPO2, PLA2G4D, KIF17, RPGRIP1, FLG, KCNJ6, CALCR, HDC, ZNF541, VWCE, ERICH5, IL21, PMEL, TEX29, TMDD1, TASL, SLC3A1, PRKCG, TINCR, CPNE8-AS1, SLC17A8,
LAG3, H3-4, IL12A, KBTBD13, ATP1A4, EXD1, AGER, ASB17, ITGA2B, CFAP53, CHRNA4, F13B, MYPN, ASB18, CCKAR, CFAP206, NEK10, SPMIP8, GPR65, KLRK1, ALDH8A1, IMPG2, B3GNT7, MIP, NR5A1,
GALR2, CUZD1, SLC17A9, HTR4, OVGP1, CIRBP, SMIM18, PRPH2, RNF222, FEZF2, BSX, POLR2A, ECM2, LRRC69, ZNF385B, WFDC8, C4orf17, ART1, XKRX, DNAI7, BAAT, CANT1, LOC728392, KRT222, ITGB6,
ALKAL2, GP1BA, PROK1, C2orf66, MOGAT1, TCFL5, SEC31B, TMEM236, GALNT16, FGF17, RPL3, MIXL1, CCDC170, KCNE4, CRYBB3, APOL6, IL22RA2, TG, MRC2, SFTPB, FXYD4, GFAP, LRTM3, TLDC2, CCDC141,
C3orf52, ESYT3, BTNL9, ACKR2, SV2A, ITIH3, CITED4, ATP2A1, SCN8A, MROH2A, LHX4, DOK3, PDE6B, IL31, RHAG, ACTL10, SYTL1, PEX6, ACBD7, CEL, CLDN24, GNMT, POU4F3, TMED6, COL20A1,
ATP8A2, MYRFL, SPON1, CTSS, CDHR4, FITM1, SDR42E2, SEBOX, PLA2G4F, C4orf51, HEXIM1, PIP5KL1, EQTN, SERPINE3, RHO, STAR, CCDC169, NEK5, GREP1, NEUROG2, LRRC43, SLC16A12, LMOD1, FREM1, DBX2,
PLEKHG6, SCML4, PDZD2, DNASE2B, MB, RAVER2, SLC23A2, SPEM1, PSMB11, SH2D4B, SLIT3, STRC, LCT, PGLYRP4, RIIAD1, DNHD1, CRACD, LRRC36, LARS2, CLDN11, GNG3, SAPCD1, TRIM50, SLC23A3, POLN,
PHYHIPL, PYGM, GLTPD2, SCG5, TSGA10IP, GPR4, ANKRD31, BRSK2, CYP17A1, MYH7B, UCMA, SPDEF, DYRK4, LMAN1L, PHGR1, TBX21, PPFIA4, SLC22A2, GPR25, WIPF3, CFAP70, SPI1, FAM124A, UPK3B, CTXN2,
MCIDAS, RSPH4A, SPAG5, RBBP8NL, CELSR3, ETV3L, PSMD2, SFPQ, SLC22A13, LRRN4CL, TCP11, TEK, ASB11, TRHR, SPEM3, SLC24A1, CRTAM, CXCR5, FABP12, SBSPON, FBXO41, SEPTIN1, SMIM17, DND1, GPHB5,
MYO1F, MPP2, GPR83, GPR62, CD4, SERPINC1, FBXW10, LRRC31, LEP, NEUROD2

Decreased expression (939):
GPS2, ZNF628, ARL13B, SUGP2, GTF3C5, ZFP36L2, CPSF7, MIOS, ERCC6, SRC, KAT7, ELF2, DDX28, C6orf141, NELFA, HNRNPDL, ZNF777, CDK20, BHLHE22, L3MBTL3, TP53RK, CHD7, KTI12, INAVA, TNRC6A,
AP1G1, ATXN7L2, ZFP28, ETS2, NAA40, KAT14, SLC25A28, OXSR1, KICS2, RRP8, VPS4B, WNT7B, RUBCN, SIRAL2, MSL2, TAF5L, DHRS3, PI4K2A, RPS27A, FOXF2, MLST8, KANK1, SCO2, RPF1, NFATC3,
PATZ1, TTK, ANKMY2, INTS15, RCOR3, C5orf24, ASXL1, NRG1, DCAF15, ICE2, ZNF282, CDK17, PLEKHG3, PTCH1, SNW1, PTCD1, OTUD4, TRIM3, METTL4, NFXL1, RNPS1, TMEM185B, ZFP62, RAP2B, UNK,
MAPK1IP1L, EFNA4, TIMELESS, C11orf52, GTPBP4, TBC1D10B, RMP24, SPRY1, FAAP24, CCNQ, TBPL1, FIZ1, CTU1, RAB11FIP5, E2F6, RNF220, KDM3B, MED31, ZKSCAN8, SEMA4B, UBTD1, KHSRP, ZNF263, STXBP3, UPF2,
HGH1, QRICH1, TJAP1, PHRF1, CSF1, WDFY2, SOCS3, TERF1, IL4R, REPIN1, TNS3, STK38, SRSF3, GCNT1, CTDSPL, TMEM263, ZDHHC5, GPATCH1, IBTK, BCORL1, AKAP8, JMY, USP6NL, RPUSD4, ITPRID2,
WDR59, PDGFA, USP10, IER3, PRPF38B, UBE2O, TENT4A, RPUSD2, PRAG1, XKR8, CNOT6L, NDUFAF4, CDC25A, NCKAP5L, ZBTB22, LSM12, ISG20L2, NOL8, ZNF592, TNFAIP8, ZNF566, AMPD3, RABIF, METRNL, VSIR,
GRB7, IER2, AUNIP, RNF144B, NXPE3, PEX26, ZNF24, FEM1A, TRIM13, LZTS2, RGS3, ZNF703, PCBP1, ASXL2, ITGA5, FBXL14, LRRC47, LNX2, MCL1, NIFK, CMTR2, TMEM60, ARMC6, TERF2, MFHAS1,
BRIX1, CHAMP1, RUNDC3B, WDR73, TRIB2, TSR1, HJURP, ICE1, TPRN, TRIM33, TMEM41A, POGZ, LRATD2, HARS2, YEATS2, MEX3D, WAPL, RNASE12, ARHGAP6, GOLGA1, NOL9, SAP30, H1-2, SNAPC4, AJUBA,
KLF2, TRMT5, CNOT2, OSBPL11, ERRFI1, TNS4, CDCA7, UTP4, BTBD8, TBC1D17, PUM1, NCK1, CACUL1, CCDC102A, NMD3, MTMR10, CEBPB, RIOK1, TEX10, ADM2, WTAP, PRDM15, STYK1, JMJD6, ZBTB14,
FILIP1L, SLC35B3, LIPT1, FAM117B, DUSP18, AHDC1, ELL2, SIN3A, FDXACB1, HSPA5, INO80, ASB8, TAB1, URB2, NFKBIZ, RNF168, ASAP3, EPC2, P2RY2, RNF4, ZFP1, SLC20A2, RSRC2, DDX55, RUNX3,
ZNF787, IFT81, ZNF358, TSTD2, TRIP10, ZZZ3, B3GAT2, AHCTF1, COA7, INPP1, INHBA, IWS1, XNDC1N, IGSF9, DAGLA, WAC, DDX31, MMS22L, HSDL1, PIGC, LRRC42, DUSP16, BDNF, UBE2J2, PAX9,
STON1, SMARCD1, ABHD17B, TTF1, MTCL1, RPRD1B, DNAJB12, NR2F2, EXOG, TRIM59, PHF3, CTCF, RNF2, RRP1B, CGAS, RBM43, COIL, SIK1, GJB3, PISD, THAP3, ZC3H12A, GATAD2B, CASC3, SNX24,
TTC33, RHOB, THBD, PLEKHF1, SGO1, LRRC61, RAB14, CTDSP2, MYO9A, FLRT3, SPICE1, ACVR1B, SOCS5, ZNF638, TMEM121, PPP4R3A, CSNK1D, ZNF18, PRR12, SPRED1, MID1IP1, ZFP2, SRSF4, CDC42EP1, IRAK2,
DCLRE1A, ZRSR2, KLF13, POMK, CCDC14, PRUNE1, ATF7, MACIR, TRIM8, ZSCAN22, SRSF10, VPS37D, ZBTB4, ZFAT, LSM11, ZNF775, TWIST1, KAT5, CAMSAP1, SLC4A1AP, LRATD1, DTX4, MGAT1, VEZF1, CCM2,
ZC3H13, ARFGAP1, METTL14, RIF1, CCN2, BRPF1, COG3, SLC25A46, MAT2B, FAM110B, ESCO1, KLHL25, DLG3, ZNF407, PHC2, CLPX, CHAF1A, BRD10, NFRKB, ZBTB38, TXLNA, GFRA2, ARFGEF1, C16orf54, RNF8,
MALT1, ZFAND5, PPRC1, PRMT2IP, SMARCAD1, TIMM10, SMC3, REV1, TNIP1, PEX5L, DUSP6, KLF6, PDCD4, MPHOSPH8, AXIN1, DCAF1, SKA2, ARL8A, RNF217, BCL7A, ZNF583, RALGDS, FANCF, MTMR12, RUSC2,
KCTD1, C6orf136, CDC27, FZD7, EFNB1, ZNF518A, TMEM87B, GATA6, PNRC2, MARCKS, FASTKD2, OFD1, IRF2BP2, KIAA1671, ZNF518B, GMPPB, ZSCAN20, ROR2, TRIM24, KIF20B, BRD3OS, TIAM2, XBP1, KIF21B, RILPL1,
ADRM1, YAE1, ZCCHC14, RBM12, DAXX, PPP1R15B, CITED2, DDX3X, ORAI1, SACS, BNC1, RRS1, PARD3, SAYSD1, REXO4, GRWD1, ZNF322, SLC35E4, RIOX1, ST6GALNAC4, IRF2BP1, IRF2BPL, TLNRD1, LSM14A, ZMYND8,
JRK, PARS2, DNMBP, SIAH1, SMAD2, NEDD9, NOL4L, BRAT1, NHSL3, KIF7, FHIP2A, KDM2B, SOCS2, DVL2, PATL1, FJX1, PRICKLE1, ANKRD50, ZSCAN26, IL34, DNMT3B, HAUS3, UHRF2, ORC5, CEP135,
SF3A2, PTP4A1, MRPS30, CCDC71, TDG, PPWD1, MECP2, SMG9, USP35, HLX, ZNF189, AMIGO1, BCL2L1, FUBP1, RAPH1, KMT2B, POLR1F, SYNJ2, TMEM11, HMGXB3, PIK3C2B, AHR, CD2BP2, LCA5, JUND,
WDR91, PIBF1, MEIS1, RAB11FIP2, ZHX2, NAA30, ZNF688, ALG10, NCOA6, QTGAL, FEM1B, NR4A1, KLF3, USP3, TRAF3IP2, GNE, ZFP90, FASTKD5, KAT6B, TSC22D1, TP53BP1, SPRYD3, KAT6A, TBX18, KATNBL1,
PUM2, KLHL9, PLEKHO1, ARMC5, HK2, FOXA2, SGF29, TRIM16, DUSP7, PAFAH1B1, TRIM47, CLCF1, CD300LB, ZMYND19, DDIT4, NBN, PFKFB3, S1PR1, MAPK7, RCL1, ZNF221, SPRY2, PRMT6, TRIM27, CWC22,
MACO1, RWDD3, VKORC1L1, ST3GAL1, QKI, RIOK2, NR2C2AP, BRD8, RAB23, PTPN3, PDE4A, MYNN, PWWP2B, ARV1, PHLDA1, BBS12, SNRNP48, TAF1A, ZNF317, PHLDA3, MAT2A, GGA3, ZC3HAV1L, PRSS22, HERPUD1,
ITFG2, MTNAP1, FOXG1, KRR1, LUZP1, ARL4A, TMEM39A, EDC3, G2E3, ZNF318, MIMS1, MED8, HYAL2, ANKS6, PDE7A, PARP16, LARP4, ZNF467, SLC22A23, DSE, C7orf25, ITPK1, PRCC, BTBD3, CDK8,
SYDE1, PIM3, PRKAA1, SCAF8, DNAJC27, WDR74, DICER1, MOGS, ZFYVE16, MTSS1, PTBP3, USP54, PPP1R13B, AAR2, LMO4, ANKRD1, FOXO1, PCGF5, BLOC1S5, MARCHF7, SACK1H, NAA15, ACKR3, NR3C1, RHNO1,
ZFAND2B, RGMA, CDKN2B, ABRAXAS2, TYW3, EED, ZFP91, SLC29A2, MAPK6, POLR3A, AQP5, RASSF8, DSEL, CBLB, TRIM32, ARHGAP39, CEP68, SENP7, RAD1, PLEKHA1, YWHAG, ZNF212, PRPF3, ACVR1, PACSIN3,
HS1BP3, TRAF4, IFNLR1, PHF20, ANKLE2, BUD13, GTF3C4, IREB2, SH2B2, CSNK1G3, JUN, MRPL50, NOM1, NOSIP, ZNF12, PTPN2, MKRN3, RNF31, CYP26B1, PELO, AVL9, TMEM200A, INTS14, SHPRH, R3HCC1L,
TACC2, MGA, SSX2IP, PPP2R2A, CNNM4, MAP2K7, PEX11A, CCDC191, FOXK1, RBM25, RIN2, FNBP4, MRGPRE, CWF19L2, FBXL5, ACBD3, ADGRL2, USP30, HMGXB4, ZNF32, HIF1AN, MTPAP, MRTFA, DET1, CDIN1,
RIPK1, RAB9A, SOX12, SH3BP4, DORIP1, HNF1B, ZNF644, MEX3A, TMEM86A, ZNF740, DUSP1, IL1R1, RFX1, CCL2, SGK1, PARP11, RPS6KC1, QRSL1, POLR1B, SLC33A1, ZNF451, BCL9, NCOA5, RNF139, ZCCHC8,
LPAR1, MPHOSPH6, SP3, FOSB, RBAK, POLR2M, ZBTB17, GTPBP3, GNL3, RPRD2, PXK, ACTR5, IGHMBP2, BCL3, PYGO2, ZNF235, ATF1, ARFGAP3, INTS13, ANKRD54, SOX13, MAP3K3, HAS2, ZNF250, N4BP1,
HSF2, MPLKIP, EFNA1, SPART, AKAP1, SNAPC2, ZBTB26, ULK3, SRFBP1, PER2, CCN1, TJP1, AKIRIN2, MRPL44, SMAD1, ETS1, KLHDC3, KCNN4, GAS1, GJB4, MAX, TMEM201, SNX33, PDHX, FOXC1,
ZNF639, DFFB, H1-0, KDM8, ATXN7L3, MRM3, PDE4B, SETMAR, EVA1C, ZNF260, METTL3, ARL4C, S1PR2, MRPS2, PIP4K2B, POLR3D, TRIM35, NAA16, TNFAIP3, SLC71A2, ABHD17C, NCOA3, ZBTB12, ATP2B1, PHF12,
KLHL18, SEC24B, JCAD, B4GALT7, TRMT61A, RPP14, FN3KRP, SPSB1, THAP11, AMOTL2, SREK1IP1, SMAP2, DHX33, PPP4R2, ZNF827, YEATS4, SELENOI, RGS16, RBM5, CCDC66, POLD3, SCYL3, ZNF180, BAMBI, THUMPD1,
ERBB2, FRMD4A, TMEM168, MEF2D, LRRC8D, SPNS1, CCDC6, FOXP1, RGMB, NDST1, BTG1, IER5L, UTP25, RFXAP, TM2D3, EIF3A, ARF6, CSNK2A2, RNASEH1, SEMA4C, NOTCH2, BAG5, PTHLH, PHLDB2, C19orf44,
MLLT10, KRAS, LINS1, SOX2, PMEPA1, URGCP, SNX16, TRAF1, SLC38A2, ERI1, SOX4, USPL1, C2orf69, TEAD4, ELAC1, KLHL8, DCP1A, TBC1D25, ZNF524, ZMYM2, ZNF746, ZNF48, MTIF3, CLIP2, ALKBH1,
ING3, CLSPN, MDM4, FHL2, ZNF354C, LPCAT1, OBI1, ZC2HC1A, CDX2, LIPT2, POLH, BARD1, ZBTB33, HMOX1, BAHCC1, DISP1, DOK1, PLCD3, DCAF17, DTWD2, ZNF608, KIAA0232, DCTN4, STK38L, LRFN4,
OPA3, NCBP3, TASOR2, VPS37C, WDR47, BTBD7, EIF4ENIF1, CRK, E2F5, RPS6KA5, SBNO2, MIER2, RCOR1, AAK1, AMMECR1L, ARHGAP21, SYNE3, PLCL2, BEND3, GMEB2, USP42, YJU2, MBIP, NR2C1, EPC1,
KIF2A, KDM4B, TADA1, TRIM46, ATG16L2, ZNF606, YTHDF1, POLR3E, SP1, BHLHE41, NOB1, TEFM, CEP57, TLK1

Gene list: GSE74490_0_v_1_triptolide_mouse
caf 1 control strain c57bl/6 fibroblasts krasg12d trp53r172h pdx cre (kpc) pancreatic cancer vs caf 1 triptolide strain c57bl/6 fibroblasts krasg12d trp53r172h pdx cre (kpc) pancreatic cancer (RummaGEO, )
Study: GSE74490
Link: https://rummageo.com/term-search?q=GSE74490
